Gene set: ADORA2A knockdown 96h MCF7
Species: Homo sapiens
Database: Enrichr library L1000 Kinase and GPCR Perturbations
Set type: genes differentially expressed after knockdown, knockout, mutation or overexpression of the named gene
Resource: https://clue.io/

Up-regulated or higher (300):
LOC100131510, TAS2R4, RECK, CETN2, GJA5, B3GALT1, RAD17, TTC22, TRIM48, ETV3, GRIN2B, FLJ11292, EPS15L1, ALX3, ARPIN, ARR3, GHSR, BTRC, C12orf43, NR5A1, SGCD, DLGAP2, MAP3K7, DOT1L, RPGRIP1,
ZNF500, PARP8, RPL5, PTTG1, H4C7, MTNAP1, RENBP, CHRNA4, SLC8A1, DMAC2, NDUFA6, PDE11A, RPL7, CARD14, CRACDL, THRB, ZNF440, TBC1D31, CDKL1, KRTAP1-3, INE1, ACTL8, RPS24, PDPK1, LLPH,
LINC01558, KLHL35, MIS12, EPB41L5, ZNF224, MOS, OCLM, NDUFV2, NOVA2, ANKRD6, SLC28A2, GPATCH4, GRM7, ANO2, NEUROG1, MRPL41, SH3GL2, SRGAP3, EPHA7, GLE1, DBI, GJA8, DGCR6L, H4C1, PTBP3,
SLC1A4, GNAI1, AAK1, OPN1SW, HCRTR1, LOC220077, MYBPH, PRMT8, KRT3, CLDN14, PDE1C, AKT2, NTF3, SUGP1, PLXNB1, ACP1, TFDP2, CASP9, PIWIL2, HEMK1, DPH5, GUCY2F, ADCY2, ERN1, CCDC85B,
ANOS1, MRPL39, TXLNG, RAD52, DCAF13, SLC22A13, RYR2, PARP6, MLLT10, PRDM5, CPNE1, GLI2, TMC6, TRIM45, WDR25, OR10H1, ELAC2, OPRD1, PCDH17, E4F1, RPL37, SLCO1A2, CCT8L2, ACOX2, GCHFR,
UBA7, FBXW11, GRK2, NOTCH1, P2RX1, COX7A2, GDI1, ADAMTS6, HES2, MAMLD1, MC3R, MAGOH2P, COL4A1, STXBP5L, LY6G6E, ATRX, PXMP2, TRBV10-2, CRHR2, RPGR, LRRN2, NTRK3, POLR1HASP, CFAP46, MED14,
NBR2, PPBPP2, SLC25A14, CXCR4, RBBP9, DHDDS, TEX15, COL5A3, CCDC177, ADAM18, ECE2, OR51E2, NEUROD2, PTGDR2, OPRK1, SLC7A2, LOC92249, IFNA4, ARFGEF2, CDV3, TSPO2, IL5RA, UBQLN4, OR7C1, ADAM7,
TRPC2, TECTA, PHOX2A, XYLB, AIPL1, PON1, KIF25-AS1, MAN2A1, EHD4, KCNC4, FLRT1, EFCC1, DAP3, SSX3, STRN3, ZIM2, PAPPA2, POLL, LHCGR, HCG4B, EPHA5, SCAND2P, RAB6A, CNTN5, TK2,
MTERF3, SCAI, MMP27, CCL11, USE1, DNAH17, KCTD20, RB1, NXF2, GRM1, FETUB, USP34, TRPM3, ITGA9, PNPLA4, NUDT9, FGF23, AIRE, ZFP36, CABP2, C8orf44, LOC100272228, CAPN9, HAP1, TAAR5,
GFRA4, LOC100507619, NUDT7, NUCB2, WRAP53, NPY6RP, BMP10, MTFR1, RUNX1, LCOR, ABCD1, IL36G, RREB1, DKFZP547G183, PDS5A, MAP3K13, PPY2P, EPOR, CYP2A7P1, HCN4, NSD1, LGALS13, TUB, SST, CRYBB2,
HR44, RAB3D, EEA1, NMUR1, ITGAM, MYO3A, SPMAP2, SEPTIN7, NEURL1, WFDC1, PTPN9, GALNT12, KIAA1654, PPARA, TAS2R3, DCAKD, KIAA1549L, CDIP1, AVPR1A, GHRH, TBCD, PUS3, CLDN16, AVPR1B, OR3A1,
UBE2W, AFDN, CTNNA3, RIC3, FAM90A1, HS6ST1, MTERF4, TRAPPC9, GTPBP2, TREH, TNNI3, ITFG2, PKD1L1-AS1, PCDH12, ZNF221, TUBGCP2, ADCYAP1R1, DDX42, SHOX, ADAMTS5, LOC441204, MKS1, SFSWAP, GPR173, CBFA2T3

Down-regulated or lower (300):
AARSD1, ABI2, ABTB2, ACAP2, ACBD3, ADAP1, ADGRB2, AGL, AGRN, ALKBH4, AMBRA1, ANKRD40, APBB1, APC2, APOBEC3F, APPBP2, ARIH2, ATAD2B, ATG3, ATP8A2, BCAS4, BLTP3B, BLVRA, BMP8B, BMS1,
BNIP1, BRD3OS, BTC, BUD31, C14orf93, C1orf159, C3orf18, CACTIN, CAMK2G, CAPN6, CASP8AP2, CCDC198, CCDC28B, CCDC9, CCND1, CCT7, CDC25A, CDK4, CDK6, CEP85, CKAP5, CLCN3, CNOT3, CNTNAP1, COIL,
COL4A3, COMMD4, COPB2, COX11, CPNE3, CR1, CRBN, CRNN, CSN1S1, CSN2, CYCS, DCAF15, DCAF8, DCUN1D1, DDX19A, DDX23, DKKL1, DLGAP1, DLX4, DMC1, DMXL1, DNAJC16, DNM2, DNPEP, DOLK,
DRD3, DTNB, EIF3B, EXOC6B, EXOG, EYA2, FAM110D, FAM186A, FAM224A, FASTKD4, FBXO22, FBXO5, FGR, FIS1, FOXC2, FOXD3, FOXL1, GAD1, GAL3ST4, GARNL3, GJB3, GLRA1, GLRX3, GNB5, GOLGA7,
GORASP2, GP6, GRAP2, GRIA4, GSN-AS1, GTF3C1, HDAC7, HERC3, HNF1B, HOXC13, HOXD9, HRH1, HS3ST3B1, HTR1D, IFNAR2, IGHV5-78, INPP1, INTS15, IRGQ, ITGB5, KCTD2, KIF23, KLF3-AS1, KNL1, KRTAP5-9,
LARP4, LGMN, LHX1, LINC01565, LMNB1, LMNB2, LOC100507164, LOC254896, LPAR2, LRRC40, LRRC75B, LYSET, MAK16, MED13, METTL2B, MIA2, MLEC, MLH3, MON2, MPIG6B, MRPL9, MRPS34, MTHFS, MUL1, NAA80,
NADK, NCLN, NDUFA2, NDUFAF5, NFKBIB, NLRP2, NNT, NPHP1, NPR2, NRDC, NRF1, NT5C, NUBP2, NUMA1, NUMB, NUP153, OAZ2, OGG1, OLAH, OLIG2, ONECUT1, OPA3, OR7A10, PAK1, PAK6,
PARD6B, PBRM1, PCNA, PDIA5, PDK3, PDLIM4, PDPN, PDZD8, PECR, PHF2, PHLPP1, PI4KB, PIGH, PIK3CG, PIK3R4, PKNOX1, PLEKHS1, POLDIP2, POLR3K, POLRMT, PORCN, POU6F1, PPEF1, PPP2R1A, PPP3CC,
PREX2, PRMT5, PSMB8, PSME1, PUS7L, R3HCC1, RAB14, RAE1, RBM25, RCC1L, RCE1, RLIG1, RNF8, RNPS1, RPL39, RPLP1, RPS23, RPS3, RPSA, RRP1, RRP15, RRP9, RTCB, SACS, SAFB,
SBSPON, SDF2, SDF4, SEMG2, SETX, SF3A1, SFMBT1, SIPA1L3, SIRT1, SLC11A2, SLC25A44, SLC35C1, SLC9A7, SLCO2B1, SLIT1, SMARCD1, SNAPC3, SNRPD3, SP3, SPATA31C2, SPINT3, SPRED2, SRSF10, STAG3L4, STAMBPL1,
STARD3, SUV39H2, SYDE1, TARBP2, TAS2R7, TBC1D29P, TBX2, TCF15, TCF25, TCF3, TCL6, TFEB, TINF2, TMEM140, TMEM214, TNF, TNFSF15, TNKS, TNPO2, TONSL, TP53BP1, TPRA1, TRAM2, TRMO, TRMT1L,
TRPC1, TUBD1, TUBGCP4, UCP3, UFL1, UFM1, UIMC1, ULBP2, UNC119B, USP49, USP7, UTP18, VSIG10, VWA8, WAPL, WDR18, WDR4, WDR48, WIPF2, XPA, YIF1B, ZBTB1, ZMYM2, ZNF197, ZNF468
